Gene list: GSE196407 1 V 0 FLUOROURACIL MOUSE
Species: Mus musculus
Database: Enrichr library RummaGEO DrugPerturbations 2025
Study: GSE196407
Set type: genes differentially expressed after treatment with a drug or compound
Resource: https://rummageo.com/

Up-regulated or higher (245):
Asf1b, Rpa2, H2az1, Vdac1, Gpx1, Heatr3, Ube2e3, Alyref, Bcas2, E2f4, Tmem69, Pbdc1, Ndufv1, Plcl2, Slc11a2, Haus1, Chac2, Fastkd5, Hnrnpl, Engase, Ctsf, Cct8, Scly, Sox12, Rnf168,
Ccar1, Mcm5, EIF2S3, Dhrs11, Pcna, Prkab1, Bub3, Plaa, Rad51, Sephs2, Hars1, Otub2, Naa50, Aurka, Pelo, Nadk2, Epdr1, Slbp, Serbp1, Cks1b, Psma1, Cct6a, Tmem9, Alad, Polr2d,
Ptges3, Cdc123, Etfa, Fbxo7, Utp14a, Cdc42ep4, Raly, Stk11, Ybx3, Phf10, Aifm1, Cks2, Kmt5c, Rbbp4, Nop58, Oaf, Zwilch, Gmnn, Erh, Dhfr, Cdk1, Minpp1, Prdx2, Rfc4, Cct5,
Tcf19, Podxl, Cacybp, Klhl12, Taldo1, Eif4h, Actl6a, Tkt, Prim1, Col5a1, Slc25a5, Hmgb1, Mthfd2, Rnaseh2b, Orc5, Piga, Psip1, Bex3, Vdac3, Nsun2, Cct3, Hnrnpab, Etf1, Anp32b, Hpn,
Ak2, Gtf2f1, Atp5if1, Hmgb2, Psmc3, Urod, Dut, Pole3, Hagh, Bsg, Hsp90aa1, Ifrd2, Ltv1, Kdm2b, Eif1ax, Isg20, Prkag1, Cct7, Pbk, Prdx3, Cdca5, Cela1, Mrpl49, Nucleolin, Acp1,
Ssb, Tipin, Hmgb3, Eif4a3, Zfp367, Dkc1, Tmem40, Fancl, Rcc1, Stard10, Hspd1, Chtf18, Psmc2, Casp3, Fam241a, Trim28, Nop56, Cenpk, Sdhd, Gnb1, Pdap1, Ssr3, Prpf38a, Rnaseh2a, Prdx5,
Pgbd1, Steap3, Srsf2, Rnps1, Tuba1b, Atp5po, Lrrc39, Tyms, Dnajb2, Rfc5, Psmc1, Klf1, Pclaf, Maz, Hpf1, Mfsd12, Mpst, Wee1, Psmd14, Naa15, Map2k3, Cdca7, Fkbp4, Mllt3, Bex4,
Chek2, Cenpn, Bckdk, Tbc1d10b, Pitrm1, Shcbp1, Sphk1, Nt5dc2, Tubb4b, Cebpz, Ldb1, Immt, Tmed2, Slc35g1, Ap1ar, Psmd5, Fen1, Metap2, Eif3m, Larp1, Hnrnpll, Ciao2a, Mad2l1, Ptpa, Tnfaip2,
Cdc20, Gnl3, Ddx39a, Ube2s, Mesd, Eif3l, Isca1, Atp5mc3, Aplp2, Bag2, Sdsl, Zmat2, Nsmce4a, Nup37, Cdc7, Rbbp7, Ruvbl1, Tubg1, Cbx6, Ap2m1, Supt16, Gins2, Sae1, Rpia, Nmral1,
Acat1, Phb2, Ryk, Thop1, Syce2, Carhsp1, Ccnb2, B3galnt2, Lrpap1, Cdca4, Dnajc9, Ubtf, Txnl1, Pgp, Atp5f1b, Wrap53, Stoml2, Marchf2, Shc1, Snrpb

Down-regulated or lower (754):
Csrnp1, Stard5, Evl, Ufl1, Lsp1, Etv3, Serpini1, Slc25a36, Trp53inp1, Sting1, Cd22, Galnt12, Klhl5, Actr3, Fcmr, Rergl, Nckap5l, Ltk, Ptp4a3, Kctd12, Tapbp, Cd19, Camta2, Fes, Sptbn1,
Inpp5k, Tle3, Adgra1, Aqp4, Coro2a, Man1a, Cul9, Kcnc3, Ets1, Fuca1, Lrp10, Dock10, Cr2, Rasal1, Pag1, Slc9a7, KIAA0040, Adgrg5, Mllt6, Tspyl4, S1pr1, Fnbp1, Lynx1, Lrif1, Ctsz,
Dmac2, Arpc1b, Dlgap4, Pld4, Twf2, P2rx4, Mrgpre, Kif21b, Smim14, Map4k2, Nemp2, Tbc1d10c, Il10ra, Rab4b, Trim7, Atp9a, Cd81, Birc2, Rnf114, Msn, Lpxn, Ncf2, WASHC2C, Ncf4, Usp2,
Tmem154, Iqgap1, Glud1, Pecam1, Lcp1, Slc44a2, Rfx1, Cnot6l, Nicn1, Rin3, Dok3, Zfp263, Skil, Ube2q1, Rufy1, Sycp1, Atg16l2, Eml4, Xpc, Ctsh, Atn1, N4bp2l1, Myo5a, Snx30, Psmb9,
Rabac1, Bach2, Unc45a, Gga2, Map3k5, Stat2, Arpc5l, Lrrk2, Lrrfip1, Pikfyve, Stap1, Samhd1, Coro1a, Nfkb2, Arhgap9, Gdf11, Pik3ap1, Armc3, Parp14, Zcchc7, Sh2d2a, Arid5b, Rgs14, Gpr171, Myo1e, Myo1c,
Socs3, Sash3, Maged1, Pax5, L3mbtl3, Zfp36l1, Parp3, Slc25a45, Rnf185, Gns, Irf5, Dnase1l3, Tm6sf1, Card11, Arid4b, Nfat5, Il2rg, Tmbim6, Rps2, Cd53, Acvr1b, Cxcr5, Dgkd, Tmem123, Crebrf,
Dnmbp, Bicra, Il10rb, Gsdmd, Irf8, Gzmm, Mapk12, Stat4, Arhgap45, Plcg2, Rnf13, Ddit4, Helz2, St8sia4, Ptk2b, S1pr4, Trim26, Maml2, Appl1, Rnf122, Grn, Sell, Slc8a1, Afap1, Asb13,
Klf2, Map4k4, Snn, Dusp6, Cyba, Napsa, Ralgds, KIAA0930, Rrm2b, Prr5, Pts, Ly6d, Mgat1, Cyria, Rac2, Pcbp4, Arhgap26, Itgal, HLA-DMA, Shisa5, Usf1, Pik3ip1, Cept1, Cd40, Dennd5b,
Plxnc1, Cd72, Il9r, Fam167a, Dpp4, Stat1, Plbd1, Hps3, Rasgef1b, Ppcs, Rgs19, Trp53i11, Sorl1, Card6, Tfec, Sbk1, Slc12a6, Rras2, Tet2, Map4k1, Mdfic, Btla, Kdm6b, Zcchc18, Il10,
Psmb8, Plekhn1, Sh3bp2, Stoml1, Arhgap4, Vasp, Traf3ip2, Creb3, Swap70, Snx2, Nedd4l, Rassf2, Stk17b, Mgrn1, Pde7a, Mpnd, Plekha2, Epas1, Satb1, Syvn1, Hs3st1, Pkn1, Edaradd, Acsf2, Crlf3,
Ctsa, Khnyn, Retreg1, Casz1, Ppm1m, Tlr1, Gmip, Soat1, Snx33, Vav2, Slc50a1, Cd79b, Nedd9, Tsc22d3, Ifi30, Bend5, Rubcnl, Lypd3, Blnk, Rufy3, Baz2b, Zc3h12d, Irf2bpl, CKMT1B, Uvrag,
Zscan26, Dtx1, Stx7, Pcdh15, Zfp217, Zbtb4, Rere, Osbpl7, Phf1, Ptprcap, Itpr3, Egr3, Itgb7, Prag1, Stat3, B2m, Cyb561a3, Lck, Ppp1r16b, Ralgps2, Arhgap27, Calhm2, Bcl2, Cybb, Arhgef6,
Hdgfl3, Sema4d, Carmil2, Dmtf1, Cd83, Hcst, Trim35, Sp100, Ankrd44, Rigi, Tnfrsf13c, Tmem131l, Hip1r, Slc35h1, Fbxo11, Fcrla, Bank1, Itpr2, Tbc1d20, Arl5c, Tgfbr2, Syngr2, Rftn2, Niban3, Otud1,
Abi1, Fcer2a, Mks1, Cacna1i, Rap1gap2, Arhgap17, Eaf2, Asb2, Fgd3, Sesn1, Tigar, Ppp3cc, Malt1, Ltb, Usp12, Cyth4, Dennd2d, Ubl3, Tnfrsf1b, Lrch1, Cotl1, Tmem245, Spi1, Cyrib, Tap1,
Tes, Mlxip, Ccng2, Tia1, Faah, Stac2, Fbxl12, Rhoh, Hck, Abi3, Man2b2, Kdm2a, Mxd4, Ppt1, Foxj2, Nnt, Epb41l2, Cers5, Dennd1c, Parvg, Il27ra, Ndst1, Septin6, Ackr2, Zdhhc20,
Psap, Macroh2a1, Rassf5, Cep170b, Pou2af1, Slco5a1, Filip1l, Slc43a2, Slamf6, Usp3, Tpd52, Nrp2, Ly86, Cdc42se2, Bin1, Rasgrp1, Tgfbr1, Ahdc1, Lrrc61, Laptm5, Camk2d, Pced1b, Nlrc3, Anxa6, Arap2,
Stk10, Xkrx, Ctss, Rnf157, Sft2d2, Polm, Tnfrsf13b, Kmt2d, Tgfbi, Ms4a2, Ciita, Vamp1, Zfp36, Coro7, Tnfrsf18, Grk2, Crebl2, Evi2b, Prkcz, B3gnt5, Pxk, Agap2, Blk, Zfp365, Zbtb7b,
Ptpn6, Emid1, Lbh, Neil1, Eeig1, Dst, Dennd3, Prxl2b, Lag3, Chst3, Slc26a1, Ccdc125, Plekhm3, Zmiz1, Mylip, Samd9l, Arhgdib, Fchsd2, Septin1, Rgs1, Cd2, Carmil1, Vamp4, Plac8, Rab3gap1,
Lpar6, Nfkbid, Gabbr1, Plaur, Icam1, Man2b1, Ncoa3, Dusp2, Pou6f1, Fmnl1, Prdm9, Znrf2, Jak3, Gxylt1, Tk2, Gramd1b, Rasal3, Adgre5, Dip2b, Sh3kbp1, Tapbpl, Sh2d3c, Rnf44, Cbx4, Zswim8,
Prkd2, Map2k1, Tor1aip1, Arhgap30, Lmbr1l, Srpk2, Myl12b, Chad, Esyt1, Ash1l, Unc93b1, Sipa1, Calm1, Ell3, Dennd4b, Hap1, Rnf111, Rgl2, Chd7, Ikzf3, Foxp1, Acox3, Kbtbd11, Araf, Ncf1,
Cxcr4, Dclk1, Irf4, Ttpal, HLA-DMB, Mcl1, Pkib, Haao, Chic1, Tlr6, Cirbp, Sel1l, Selplg, Nfatc1, Ly9, Elmo1, Mettl17, Rhbdf1, Mib2, Gpsm3, Wdfy2, HLA-DOB, Kynu, Cpm, Cobll1,
Crtc2, Pik3cd, Cdk5rap3, Trim14, Bcl9, B4galnt1, Tlr9, Vav1, Themis2, Sike1, Coq8a, Gm2a, Dnajb9, Chd2, Txnip, Pbx2, Arhgef1, Llgl2, Marveld2, Arhgap25, Akap13, Efnb2, Adam23, Myl4, Gpr183,
Jaml, Rbm5, Klk8, Txndc16, Zfp296, Fgd2, Errfi1, Fgr, Id2, Hsh2d, Pold4, Fchsd1, Ist1, Pcdha6, Cpne3, Adgrl4, Xbp1, Plcb2, Armc7, Scpep1, Cxcl13, Sh3bp5, Gpr137b, Serp1, Syt13,
HLA-DQA1, Jade2, Klhl24, Tut4, Ezh1, Rnf31, Anxa11, Hcls1, Gimap1, Fmnl3, Usp22, B4galt5, Cd1d1, Mcoln2, Foxo1, Micall1, Rgs2, Ier5, Ap3m2, Cd37, Fxyd5, Arhgef18, Krabd3, Pgap1, Smurf1,
Il21r, Lpgat1, Atp2a1, Gng2, Atp8b2, Hdac9, Lyn, Cd79a, Man2a2, Ripor2, Cblb, Rasa4, Fcrl5, Gramd1a, Ppm1h, Chd6, Txndc5, Il2rb, Gys1, Cdh17, Lax1, Dock2, Trim65, Gapt, Rdh12,
Fam120b, Myo1g, Ppcdc, Map3k19, Mgat4a, Aim2, Rubcn, Ppp1r18, Map3k14, Elac1, Pten, Glipr1, Cnpy3, Ccdc69, St6gal1, Elf4, Icosl, Galnt11, Arhgef11, Gimap4, Plekha1, Ube2h, Rfx5, Mast3, Adcy7,
Ccl24, Dll1, Cbx7, Nfkbia, Snx20, Ifngr1, Gmfg, Plpp6, Rasgrp3, Limd2, Ddr1, Traf3ip3, Uap1l1, Cyth1, Cytip, Plekhg2, Socs1, ZNF831, Zhx2, Gpr137c, Cyld, Slc2a1, Gpr18, Mef2c, Syk, Ralgps1,
Zfp318, Chd3, Gpr174, Cd52, Sema4a, Evi2a, Ablim1, Ptpn22, Lta, Nfam1, Ccdc50, Bcl9l, Acap1, Rel, Jakmip1, Hvcn1, Ugdh, Nfatc2, Il16, Camk1d, Ubxn11, Kmo, Cd38, Tbc1d9, Nxpe3,
Plekhm1, Ephx1, Tespa1, Gimap8, Rala, Cd7, Neurl1a, Ttc6, Prkcb, Baiap2, Rcsd1, Igf2bp1, Btg1, Ulk2, Nfkbie, Ccnd2, Bcar3, Psd4, Osbpl9, Ero1b, Zdhhc18, F2r, Nceh1, Sesn3, Naglu,
Adam19, Pld3, Siglec1, Mical1, Scn4a, Slc17a9, Ikbkb, Slco2b1, Pxdc1, Nebl, Il4ra, Clock, Ptprc, Arid5a, Rap1gds1, Lamb3, Cd74, Spib, Arap1, Pitpnm1, Abhd17b, S1pr3, Ifnar1, Trabd, Traf1,
Plxnd1, Pacsin1
